Gene set: GSE142209 Microves-vs-WholeBr Mm 2Tissues
Species: Homo sapiens
Database: Enrichr library Diabetes Perturbations GEO 2022
Study: GSE142209
Set type: genes differentially expressed in disease samples or models against controls
Resource: https://appyters.maayanlab.cloud/#/Gene_Expression_T2D_Signatures

Up-regulated or higher (202):
IGSF1, FES, A4GALT, GPER1, SP140, CLIC3, RAB29, MYCT1, LAMA5, CDC42EP5, CRIP1, SLC52A3, PSMB9, TNXB, COL18A1, GIMAP5, GABRQ, PROCR, ATP2A1, SERPING1, SHCBP1, SLCO4A1, EMILIN1, PSMB8, TIRAP,
SH3TC2, NOSTRIN, MYZAP, NHLH1, HCAR1, TIE1, RHBDF2, PGM5, CLEC1A, IRF1, SLC2A4, NOS2, GRAP, GBP2, ZFP36, DES, ADAMTS16, CASP12, MYH11, GIMAP6, CDH5, GIPC3, TAGLN, DXO, PLSCR1,
CLEC14A, PGLYRP1, NMI, NTS, LRRK1, SLC38A5, GJC1, DCN, ACTA2, TEC, MECOM, COL3A1, TNS2, ANXA2, CRACR2B, MYOF, CPED1, MYOM1, MEGF6, WFDC1, GBP4, GCH1, EDN3, FGL2, ANPEP,
IL2RG, CD248, RAD54B, ITIH2, HSPA12B, DEF6, PLA1A, TXNIP, SLC6A13, SNTB1, MGP, CMTM8, ANXA1, TINAGL1, STRA6, ADGRE5, FOXD1, SH3TC1, THSD1, ENPEP, BST2, CD74, GPR20, ADGRF5, VEGFC,
SEMA3G, PPIC, INMT, ACE2, SLC12A7, VWA7, IGFBP3, NAT2, CASQ2, LAMC3, DLL4, PEAR1, VTN, UNC45B, HSPB1, MAGIX, BGN, CLEC2D, VSTM4, COLEC12, GPR39, WDR38, SLC16A9, MXRA8, SPP1,
SLFN5, BMP6, AOC3, ICAM1, FOXF1, TEAD4, F5, GEMIN4, COXFA4L2, HSPG2, KLHL6, PDE4C, LUM, MND1, MAP3K6, EPHB4, SLC6A12, S100A6, ISG15, FLT4, CYYR1, TCF23, TRIM47, SOX18, SMAGP,
EPHA2, EPS8L2, GGT1, EDN1, LGALS9, IGF2, COX4I2, RCN3, RTP4, GJA4, SCARA5, F13A1, BMX, SAA2, DPT, VWF, KCNJ8, LMOD1, IRAK3, ARAP3, TMEM252, SLC19A3, COL5A2, RASSF9, SHE,
GPRC5C, STEAP4, COL28A1, CFAP43, TREX1, CNN1, MAP3K7CL, KDELR3, PLN, TMEM45A, TBXA2R, EVA1B, RSAD2, HMGCS2, GALNT15, PLSCR4, ASPN, STAP2, COL13A1, COL1A1, CNN2, ANGPTL4, FRK, HIC1, MRC2,
PARVG, CCDC102A
